Gene set: TKFC
Species: Homo sapiens
Database: Enrichr library LINCS L1000 CRISPR KO Consensus Sigs
Set type: genes differentially expressed after knockdown, knockout, mutation or overexpression of the named gene
Resource: https://maayanlab.cloud/sigcom-lincs/#/Download

Up-regulated or higher (243):
ABCA8, ACAT2, ACYP1, ADI1, AK5, AKAP7, ALG6, ALG8, ALOX5, AMD1, ANO10, ANP32E, ANXA6, APMAP, ARB2A, ARG1, ARHGEF9, ARL6IP1, ASH2L, ASPM, ATP8A1, AURKA, B4GAT1, BCL11A, BCL11B,
BEX1, BIRC5, BPI, C1R, CA2, CAMP, CCNA2, CCNB1, CCNB2, CCNF, CD2, CD69, CDC20, CDC42, CDCA4, CDKN3, CDO1, CEACAM8, CENPF, CENPX, CHEK2, CHI3L1, CHI3L2, CHPT1, CHST2,
CLU, CNTNAP2, COMMD10, COQ8A, CRLF1, CST3, CST7, CTSG, CXCL12, CYP2E1, DBF4, DCK, DCXR, DDHD2, DEFA4, DEPDC1, DHCR7, DHFR, DIRAS3, DLGAP5, DNAJA3, DSCC1, DUT, DYNC1I1, ECI2,
EIF1AY, ELANE, ENO2, ERLIN2, FABP7, FAM171A1, FBXO5, GAP43, GATM, GBE1, GCA, GFAP, GGH, GINS1, GLUL, GPM6B, GRIA2, GSAP, GSTA4, HADH, HAS2, HAUS4, HBB, HBD, HLF,
HMBS, HMGB1, HMGB2, HMGN5, HMMR, HP, HPF1, HSD11B1, ID4, IFRD2, IGFBP5, IKZF1, INSIG1, IQGAP2, ITGB3BP, ITM2A, KDM5D, KIF15, KIF1B, KIF20A, LANCL1, LEPR, LGR5, LMNB1, LMO4,
LOX, LSM4, LTF, MAD2L1, MAP2K6, MAT2B, MCM6, MRPL20, MRPS7, MS4A3, MT3, MYBL1, NCAPG2, NDRG2, NEFM, NEIL3, NEK2, NFATC3, NME4, NMT2, NPY, NR1D2, NRGN, NRN1, NUCKS1,
NUP107, NUSAP1, OIP5, OLFM1, PAN2, PBK, PCP4, PCYOX1L, PENK, PI3, PIK3R1, PKIA, PLP1, PLPBP, PMP2, POLE2, PPP3CB, PRC1, PRDX2, PRF1, PRIM1, PRKCB, PRKD3, PRTN3, PSAT1,
PSIP1, PSMD10, PSRC1, PTPRZ1, PTTG1, PTX3, PUF60, RACGAP1, RAD23B, RANBP1, RCAN1, RCN2, RFC4, RFC5, RGS4, RHOA, RNASE2, RNASEH2A, RPA3, RPRD1A, RPS4Y1, S100B, SCRG1, SDHAF3, SELENOP,
SEPHS1, SERPINE2, SH3BGR, SLC16A1, SLC26A2, SLC37A4, SLC7A1, SMC2, SORD, SPRY2, SRSF1, SSBP2, STEAP1, STMN1, STMN2, TARDBP, TECR, TFF3, THAP12, THYN1, TIMM22, TIPRL, TMEM106B, TMEM168, TMEM38B,
TMEM50B, TMPO, TMSB15A, TMT1A, TNC, TOP2A, TPX2, TRMT5, TSPAN6, TSPAN7, TYRP1, UAP1, UBE2C, UNG, USP7, VDAC3, VRK1, VSNL1

Down-regulated or lower (247):
LAMB1, SMAD3, BCL3, COL15A1, GPNMB, UCP2, ACP5, MLPH, RFTN1, UPP1, IGF2R, TCIRG1, GALNT14, BAZ2B, ZC3H12A, CCNG2, ITIH5, NOTCH2NLA, NEU1, GPRC5A, VAMP8, CCN1, TBC1D8, PPP1R15A, SHTN1,
CYP24A1, MYO1D, PLAAT3, CTSD, GRN, NXN, INAVA, GREM1, DOCK9, HSPA1A, WWC1, IL18, CYP4B1, RNF19B, DST, EZR, OAS1, TNFRSF21, NECTIN2, PPP1R3C, PDZK1IP1, PLXNC1, IFI6, BIRC3, LAMC2,
GAPDH, PAEP, TUFT1, VNN1, FOSB, AIM2, MYO1B, IFIT1, MEIS1, SPATS2L, KLK10, MTUS1, HSPA6, RAB9A, CASP10, MICAL1, STAP2, CXCL1, PLEKHM1, SASH1, MYO1E, CD93, PLK2, TFAP2C, HDAC9,
NFKBIE, NPAS2, HSPH1, TFPI2, TNIP1, ELK3, ELF4, PPFIBP2, GPR137B, PTHLH, DKK1, BIK, APOD, EFNA1, AGRN, QPRT, PARP12, IGF1R, ANXA4, GOLGB1, RTCA, TNFSF10, IGF2BP3, AMOTL2, IRF7,
FHL2, EPHA2, LGALS9, ARHGAP29, RABEP2, DNAJB2, IFIT3, MAP7D1, TNFRSF10B, LYPD1, CAMK2N1, GSN, AMIGO2, SFXN3, MX1, RASGRP3, PMEPA1, ADGRF5, KRT23, MX2, ISG15, PEG10, MXRA5, ITGAV, COL9A2,
ITGA3, TM4SF1, UPK1B, DUSP5, PLAU, PHLDA2, KRT7, DUSP10, PLXNB2, TGFA, LAMA5, MYOF, EGR1, JAK1, IGSF3, LAMB3, ZMAT3, RBPMS, TGM2, RRAD, MYO6, ADGRG6, SEMA3C, VPS37B, IER5,
MUC16, NVL, KRT18, HSPB1, GADD45A, PRSS23, BTG2, CDKN1A, FRMD4B, CARD10, KIAA0040, ECM1, MAST4, FN1, IL1B, DRAM1, VWF, AHR, SLC7A7, AFF1, SLC2A6, TOR4A, INPP4B, BAG3, RUNX3,
CST1, RELB, RAB11FIP1, ARHGEF7, RGS5, ARHGEF3, PLXND1, SERPINA5, RASSF2, SWAP70, COL1A1, OSBPL10, STX3, INHBB, KLHL24, MVP, CCN2, PELI1, SAMD4A, THBS1, ZBED2, HSPB8, SFRP4, TCIM, SPINK1,
DAPK1, COL4A1, TNS3, SGK1, CHST15, NLRP2, PBX3, RBM47, TACC2, SIK1, TYMP, FGD6, KRT8, KYNU, PODXL, OLFML2A, TACSTD2, TNFAIP3, CLEC2B, IL1RN, PXDC1, MGLL, PABPC4, CRK, DNAJB1,
GSDME, ATF3, IFI27, SAMD9, FILIP1L, FABP4, TICAM1, PYCARD, SLC34A2, P4HA2, ZYX, OAS3, NT5E, JUP, GRB7, EDNRA, PLXNA1, TSPAN15, RIN2, GCNT3, DNAJC12, LAMP3
